Organism: Homo sapiens
Source: Harmonizome dataset LINCS L1000 CMAP Chemical Perturbation Consensus Signatures
Set type: small molecule perturbation
Association: gene-small molecule associations by differential expression of gene following small molecule perturbation
Measurement: gene expression by L1000 assay

Increased expression (4):
MAPKAPK2 COPS7A NME7 CORO1A

Decreased expression (3):
DFFB, UBE2C, OGDHL

Gene set: BG-1008
